0179445-0000-4292
Homo sapiens, Harmonizome dataset CMAP Signatures of Differentially Expressed Genes for Small Molecules

Set type: small molecule perturbation
Association: gene-small molecule associations by differential expression of gene following small molecule perturbation
Measurement: gene expression by microarray

Increased expression (98):
- BMPR1B (bone morphogenetic protein receptor type 1B)
- GNAQ (G protein subunit alpha q)
- SLC4A4 (solute carrier family 4 member 4)
- TSC22D2 (TSC22 domain family member 2)
- PDLIM5 (PDZ and LIM domain 5)
- CHI3L1 (chitinase 3 like 1)
- TGM4 (transglutaminase 4)
- LIMD1 (LIM domain containing 1)
- RFXAP (regulatory factor X associated protein)
- MAP1A (microtubule associated protein 1A)
- ITGB1 (integrin subunit beta 1)
- THBD (thrombomodulin)
- RAB2A (RAB2A, member RAS oncogene family)
- NTM (neurotrimin)
- LINC00652 (long independently transcribed non-coding RNA 652)
- RRN3P1 (RRN3 pseudogene 1)
- AFF1 (ALF transcription elongation factor 1)
- SERPINA7 (serpin family A member 7)
- RPLP2 (ribosomal protein lateral stalk subunit P2)
- PRDM14 (PR/SET domain 14)
- CD40 (CD40 molecule)
- DZIP1 (DAZ interacting zinc finger protein 1)
- TPSG1 (tryptase gamma 1)
- TMEM144 (transmembrane protein 144)
- PRR34 (PRR34 long non-coding RNA)
- TSPAN1 (tetraspanin 1)
- NUDT18 (nudix hydrolase 18)
- GPA33 (glycoprotein A33)
- ALOX5AP (arachidonate 5-lipoxygenase activating protein)
- ATAT1 (alpha tubulin acetyltransferase 1)
- ERN2 (endoplasmic reticulum to nucleus signaling 2)
- CACFD1 (calcium channel flower domain containing 1)
- MAN1C1 (mannosidase alpha class 1C member 1)
- PLIN2 (perilipin 2)
- CIB2 (calcium and integrin binding family member 2)
- BCL2L14 (BCL2 like 14)
- SPARCL1 (SPARC like 1)
- CAVIN1 (caveolae associated protein 1)
- RHO (rhodopsin)
- FGF8 (fibroblast growth factor 8)
- OXCT2 (3-oxoacid CoA-transferase 2)
- FAM149B1 (family with sequence similarity 149 member B1)
- ARNT (aryl hydrocarbon receptor nuclear translocator)
- DNAJA4 (DnaJ heat shock protein family (Hsp40) member A4)
- COX6A2 (cytochrome c oxidase subunit 6A2)
- TAS2R4 (taste 2 receptor member 4)
- TRIM15 (tripartite motif containing 15)
- PPP1R3D (protein phosphatase 1 regulatory subunit 3D)
- CNOT4 (CCR4-NOT transcription complex subunit 4)
- AMOT (angiomotin)
- GPR17 (G protein-coupled receptor 17)
- EPS8L1 (EPS8 signaling adaptor L1)
- HHAT (hedgehog acyltransferase)
- CRTC1 (CREB regulated transcription coactivator 1)
- IL6ST (interleukin 6 cytokine family signal transducer)
- SCN5A (sodium voltage-gated channel alpha subunit 5)
- OSR2 (odd-skipped related transciption factor 2)
- RNGTT (RNA guanylyltransferase and 5'-phosphatase)
- DNAJC4 (DnaJ heat shock protein family (Hsp40) member C4)
- ANKLE2 (ankyrin repeat and LEM domain containing 2)
- ZFX (zinc finger protein X-linked)
- IPO8 (importin 8)
- MED18 (mediator complex subunit 18)
- ZBED4 (zinc finger BED-type containing 4)
- MYBPC3 (myosin binding protein C3)
- FGA (fibrinogen alpha chain)
- VCAN (versican)
- ZNF771 (zinc finger protein 771)
- ACRV1 (acrosomal vesicle protein 1)
- GJD2 (gap junction protein delta 2)
- CYP2A7 (cytochrome P450 family 2 subfamily A member 7)
- IRF4 (interferon regulatory factor 4)
- HLA-DOA (major histocompatibility complex, class II, DO alpha)
- ALDH3B2 (aldehyde dehydrogenase 3 family member B2)
- TAPBP (TAP binding protein)
- SOX30 (SRY-box transcription factor 30)
- GPNMB (glycoprotein nmb)
- ARTN (artemin)
- RET (ret proto-oncogene)
- MAP3K13 (mitogen-activated protein kinase kinase kinase 13)
- PCDHGA8 (protocadherin gamma subfamily A, 8)
- ANGPTL2 (angiopoietin like 2)
- MYL11 (myosin light chain 11)
- PRO2964
- CD36 (CD36 molecule (CD36 blood group))
- POU4F2 (POU class 4 homeobox 2)
- NPHP1 (nephrocystin 1)
- CASZ1 (castor zinc finger 1)
- ZSCAN18 (zinc finger and SCAN domain containing 18)
- GPER1 (G protein-coupled estrogen receptor 1)
- CA1 (carbonic anhydrase 1)
- LRCH1 (leucine rich repeats and calponin homology domain containing 1)
- ZNF44 (zinc finger protein 44)
- FSCN3 (fascin actin-bundling protein 3)
- OBSCN (obscurin, cytoskeletal calmodulin and titin-interacting RhoGEF)
- PTPN11 (protein tyrosine phosphatase non-receptor type 11)
- TPM3 (tropomyosin 3)
- NR0B2 (nuclear receptor subfamily 0 group B member 2)

Decreased expression (97):
A1CF ABCC5 ABHD8 ALDH2 APOL6 ASPSCR1 AXIN1 BAHCC1 CARM1 CBX4 CCDC85C CCNO CDH7 CENPT CEP295 CLUHP3 CORO2A DEF6 ELP6 EN2 ENTPD3 ERMAP FANCF FBXW7 FCGR2A
FOXD1 FOXN2 GALNS GALNT14 GDPD3 GTPBP2 H1-10 H2AC11 HIVEP3 HYAL3 ITIH2 KIAA0319L KIF13A KLHL25 KLHL36 LHPP MANBA MFGE8 MGRN1 MOXD1 MUC3B MYO1D NABP2 NDRG4 NOL6
NTSR1 PALM PARP6 PDE12 PHLPP1 PIM1 PIP5K1C PLEKHO2 PLXNB3 POLA2 POLL PPP2R3B PRICKLE3 PRR15L PYCR3 RAD54L2 RBM42 RNF19B RPGRIP1L RPP25 SCAMP4 SCIN SH3TC2 SIRAL2 SLC44A1
SLC9A8 SPTBN2 SSBP3 ST6GALNAC2 STRN4 STX1A SUN2 TGFBRAP1 TINAGL1 TTLL7 USP18 USP20 USP5 WDR46 WNT10B XAB2 YY2 ZFHX3 ZNF667 ZNF76 ZNF778 ZYX
